Organism: Mus musculus
Source: Enrichr library HDSigDB Mouse 2021
Set type: gene signatures collected for Huntington's disease research
Resource: https://www.hdinhd.org/

Genes (758):
Matr3, Ppp1cb, Snrpe, Rbms1, Rnf14, Fam168a, Urm1, Zc3h7a, Cops2, Hdac2, Slc25a24, Thoc7, Atp6v0e2, Pigf, Ift57, Slc4a7, Zyx, Rnf11, Hnrnpd, Dzip3, Nfe2l1, Socs5, Cdh4, Ibtk, Gne,
Higd1a, Ostm1, Gask1b, Smad2, Ntrk3, Calm1, Bet1, Cdk8, Ranbp3, Dcph1, Acsl4, Oxsr1, Hnrnpdl, Ilf3, Thap1, Cbx3, Eif3a, Gabarapl2, Wasf1, Larp1, Efemp2, Rad21, Akap9, Tax1bp1, Slc30a9,
Myrip, Med4, Ranbp9, H2az1, Pcm1, Chgb, Slc35a5, Get1, Slc25a32, Vps13a, Lamtor3, Ndufaf7, Fdx1, Bub3, Trim36, Ppm1f, Rdh14, Dync1li1, Snapc2, Crebl2, Ncor2, Ldlrad4, Yipf4, Sec31a, Wdr13,
Dcun1d4, Nt5c1b, Polr1c, Srp19, Stx7, Fubp1, Ccser2, Lyrm2, Pogz, Hsp90b1, Brd2, Nckap1, Ankrd46, Ap4s1, Dld, Cers6, Cpeb3, Tgoln2, Synj1, Prkcz, Tcerg1, Cacybp, Anapc15-ps, Isca1, Nr3c1,
Upf3a, Tefm, Fam193b, Psmc6, Nploc4, Saraf, Glrb, Usp33, Spag16, Arf5, Mrps18b, Lepr, Cep63, Akt1, Sec62, Ube2l3, Dcaf6, Map1a, Impdh1, Cnot1, Ctif, Safb, Polr2h, Calm3, Mettl5,
Rchy1, Sqstm1, Cd164, Thumpd1, Sox12, Hnrnpk, Tmem8b, Rb1cc1, Rpl6, Mad2l1, Cactin, Rbm48, Cdk5r1, Mob4, Mrps15, Prkag1, Vamp4, Alg13, Cln5, Hint1, Hdgfl3, Abat, Diras2, Trappc3, Os9,
Atp2c1, Aasdhppt, Acbd3, Cnnm2, Ran, Tug1, Pcnp, Atp6ap2, Pgrmc1, Asf1a, Lrrtm4, Fbxo11, Spast, Galk2, Edem3, Cnih3, Impact, Gna11, Taf11, Tmem109, Tank, Snx24, Atp6v1a, Aimp1, Nras,
Stoml1, Lmo7, Ubl3, Smc3, Sec23a, P4hb, Wwc1, Crebbp, Cand1, Tmem267, Degs1l, Cse1l, Picalm, Ubxn2b, Rpl26, Paip1, Cdk17, Pak5, Ubap2l, Nova2, Sorbs3, Trhde, Hivep1, Phf14, Elovl4,
Cep57, Agfg1, Mrps14, Sms, Hira, Cbx6, Ptp4a1, Usp9x, Creb1, Tex261, Crebzf, Kpna1, Ywhaz, Pabpn1, Bicd1, Uqcrb, Fip1l1, Tbc1d30, Pex26, Rtn1, Atmin, Srsf3, Lpgat1, Atat1, Cul4a,
Uba3, Acad12, Tm2d1, Arap1, Trim33, Bcl2l2, Phc2, Cdc42, Etfa, Cep104, Mkrn1, Srrm1, Abr, Ltn1, Coq9, Tcp1, Slc5a3, Kdm5c, Anapc10, Smarca5, Ube2j1, Rap2c, Strn3, Sdf4, Cpsf1,
Taf7, Denr, Kpna6, Slc19a1, Cds1, Hspa13, Fkbp3, Meaf6, Baiap2, Fam3c, Scap, Usp9y, Arpc3, Rmdn1, Fgl1, Cntnap2, Azi2, Cabp1, Zc3h15, Pds5a, Cox11, Lrrc40, Pak1ip1, Bnip3l, Smurf1,
Fancf, Pcna, B3galt2, Usp12, Osbpl8, Magoh, Wdfy3, Tesk1, Atrx, Mrps30, Fkbp8, Kdm5d, Sucla2, Ssr1, Ywhab, Rrp15, Kif2a, Rab1a, Tmed2, Rad17, Yrdc, Dbn1, Mtf2, Trappc13, Dnajc11,
Lypla1, Tbc1d9b, Wdr6, Kras, Adam10, Actr3, Nbn, Ptbp1, Ess2, Sec61g, Sfxn3, Cbr4, Xk, Rab4a, Inpp5k, Rapgef4, Nap1l1, Bmi1, Ranbp6, Fxr2, Larp4b, Pxn, Tcaf1, Ncbp1, Ppp2r5c,
Ptpn20, Tnk2, Prkar1a, Ubqln2, Epm2aip1, Actr1b, Brf2, Hsp90aa1, Med7, Stk11, Nr1h2, Smndc1, Mtmr1, Rbm25, Insig2, Mgrn1, Tssk2, Dnaja2, Med16, Tomm20, Ccng2, Med12, Mtmr2, Sec63, Hnrnph1,
Luc7l3, Gtf3c1, Smarca1, Gas2, Cacna1i, Ppme1, Dmxl2, Armc8, Mbd3, Top2b, Topbp1, Itpk1, Ect2, Phyh, Pcsk1n, Kif5b, Ythdf2, Gramd1b, Scand1, Ssbp2, Krr1, Pah, Sash1, Ppp3ca, Abca3,
Kdm4b, Magohb, Ssbp1, Rabggtb, Trappc10, Tom1, Tia1, Btbd1, Psma7, Bex6, Ptges3, Eloc, Arl8b, Gpr12, Gpr22, Slk, Kpnb1, Fsd1, Mrnip, Nckipsd, Sema3e, Art3, Cnih1, B4galt5, Sdhd,
C2cd5, Vamp7, Rcn2, Tmem231, Nol7, C1qbp, Sgcb, Cbll1, Akap1, Wwp1, Ldhb, Hsd17b14, Ikbkg, Imp4, Nbea, Otub1, Naa50, Cct6a, Creg1, Hnrnpa3, Snapc3, Psmc2, Abhd11, Sltm, Camsap2,
Plekhm2, Nova1, Rnf121, Gap43, Tsnax, Ube2v2, P4htm, Clk3, Rcbtb1, Api5, Fzd6, Lpin2, Calm2, Rev1, Mfn1, Golph3, Arpc4, Smarca2, Zbtb17, Apc, Tfe3, Rpl18, Nrbf2, Nlgn1, Galnt1,
Ppp1r26, Cxcl12, Cpsf6, Txnrd2, Nr2f1, Eid1, Ccnt2, Cd47, Tbccd1, Setd5, Me1, Armcx1, Dr1, Zrsr2-ps1, Arl6ip1, Ctdnep1, Ppp3cc, Cul5, Ppip5k2, Eif2ak1, Sacm1l, Hnrnph3, Fbxo3, Tpd52, Chrd,
Scg3, Glce, Tmem132a, Anp32a, Dnajc6, Sdhaf1, Sun1, Gas7, Maip1, Dnajc10, Dync2li1, Dkk2, Pitpnm1, Scp2, Chmp5, Gulp1, Dnajb6, Slc30a5, B3galnt1, Wdr11, Rnf6, Lsm5, Zcchc10, Ap1ar, Cpd,
Rps15, Chordc1, Ube2b, Ehmt2, Chl1, Sacs, Spag7, Spop, Nup153, Dck, Ntm, Togaram1, Rpap3, Tmem43, Sub1, Adk, Derl1, Fbxo2, Actr6, Adap1, Nit1, Plekhj1, Cnot8, Hnrnph2, Tubgcp3,
Sec24b, Trmt1l, Gpc1, Apc2, Atp2b1, Uqcrc2, Tsr1, Gemin2, Tmeff1, Nab1, Pi4kb, Pgrmc2, Vps26a, Ufm1, Eif4g2, Slc12a7, Mapk8ip3, Cul3, Shfl, Sccpdh, Arpp19, Clasp2, Snx2, Cog5, Chmp2b,
Wbp4, Glmn, Seh1l, Rint1, Abi1, Ctr9, Smn1, Senp6, Acyp1, Dennd5b, Pik3cb, Atp5pb, Klhl23, Prepl, Cend1, Nectin3, Htatsf1, Enoph1, Pdzrn4, Usp21, Ythdc2, Mansc1, Nmt2, Srpk2, Kcnd2,
Sema6b, Riok3, Adrm1, Celf2, Asah1, Pds5b, Snx16, Epb41l3, Ebna1bp2, Atg13, Eml1, Zbtb11, Btbd3, Tmem214, Reck, Tspyl1, Tmem135, Lztr1, Exoc7, Clcn7, Smc4, Mindy2, Mto1, Rsu1, Leprot,
Ak5, Tgfbrap1, Smad4, Casd1, Chd8, Ythdf3, Atr, Eif3m, Uba2, Inf2, Krt10, H2ax, Ccpg1, Trappc11, Galnt13, Hectd3, Pcgf2, Ggh, Mocs2, Krit1, Cfap410, Gtpbp4, Marchf7, Ipo5, Bloc1s1,
Nap1l3, Jmjd1c, Rbbp6, Tcf25, Hyou1, Peg3, Acbd4, Dlgap1, Ap3b1, Papola, Dpm1, Tlk1, Agap2, Sdhc, Fmr1, Tsc22d2, Arhgef7, Prr36, Tfb2m, Vps13d, Hcfc2, Fbxw11, Sgsm2, Prkci, Map4k3,
Csnk1a1, Gtf2h1, Pcmt1, Brd9, Apba2, Reep5, Plec, Rbm26, Cnnm1, Rab11a, Lrrd1, Eif4g1, Tcim, Sox4, Pex3, Cav2, Zc3h3, Bgn, Ogdh, Cln3, Bcas2, Abce1, Ube2k, Clcc1, Larp4,
Ubr5, Ambra1, Dnajb9, Nap1l2, Atg4b, Ccdc91, Shc2, Eapp, Nr2f2, Ncbp2, Osbpl1a, Rngtt, Grik5, Ttc9, Maz, Rps6kb1, Adcy7, Caap1, Gtf2b, Mrps28, Pkd1, Qpct, Slc22a14, Nucb2, Rb1,
Ss18l1, Sgpp1, Marchf6, Acadm, Ndufa5, Rad50, Snrpd1, Ube2z, Kcnab1, Grsf1, Pdcd4, Pfdn4, Zbtb22, Acly, Brinp3, Commd8, Rbm12, Ddx18, Tmco1, Chpf, Ranbp2, Skp1, Ciz1, Oat, Set,
Rab11fip2, Srp72, Spata20, C1d, Hikeshi, Cops5, Slc35a3, Smarcc2, Gtf2f2, Frmd4a, Recql, Agk, Paqr3, Mbd4, Nck1, Cpsf7, Zmym3, Dcaf7, Atf2, Rtn4, Nefl, Sh3bgrl, Sumo1, St13, Ulk2,
Exosc4, Oga, Efr3a, Msh2, Sptan1, Prkacb, Mapk11, Papolb

Gene list: Coexpressed Gene Module M18A From Cerebral Cortex PMID18849986
Study: PMID:18849986
